Gene set: BRD-A02176148_TUBAIC ACID_MCF7_6.0_h_10.0_um
Species: Homo sapiens
Database: Harmonizome dataset LINCS L1000 CMAP Signatures of Differentially Expressed Genes for Small Molecules
Set type: small molecule perturbation
Association: gene-small molecule associations by differential expression of gene following small molecule perturbation
Measurement: gene expression by L1000 assay

Increased expression (26):
- CASP1 (caspase 1)
- CAST (calpastatin)
- CD52 (CD52 molecule)
- CLC (Charcot-Leyden crystal galectin)
- COL1A2 (collagen type I alpha 2 chain)
- COL3A1 (collagen type III alpha 1 chain)
- COL5A2 (collagen type V alpha 2 chain)
- CPA3 (carboxypeptidase A3)
- DKK3 (dickkopf Wnt signaling pathway inhibitor 3)
- DPYSL3 (dihydropyrimidinase like 3)
- FN1 (fibronectin 1)
- GJA1 (gap junction protein alpha 1)
- GPNMB (glycoprotein nmb)
- GULP1 (GULP PTB domain containing engulfment adaptor 1)
- IDO1 (indoleamine 2,3-dioxygenase 1)
- LPAR6 (lysophosphatidic acid receptor 6)
- LUM (lumican)
- MEG3 (maternally expressed 3)
- MKNK1 (MAPK interacting serine/threonine kinase 1)
- MOSPD1 (motile sperm domain containing 1)
- MSN (moesin)
- MUC16 (mucin 16, cell surface associated)
- PAEP (progestagen associated endometrial protein)
- PAPSS2 (3'-phosphoadenosine 5'-phosphosulfate synthase 2)
- PLCB3 (phospholipase C beta 3)
- SPON1 (spondin 1)

Decreased expression (8):
- FABP5 (fatty acid binding protein 5)
- FERMT2 (FERM domain containing kindlin 2)
- HK2 (hexokinase 2)
- NRN1 (neuritin 1)
- PTGES (prostaglandin E synthase)
- TCN1 (transcobalamin 1)
- THAP11 (THAP domain containing 11)
- UGCG (UDP-glucose ceramide glucosyltransferase)
